THEMIS2
Homo sapiens, Harmonizome dataset CM4AI KOLF21J CRISPRi Gene Perturbation Atlas

thymocyte selection associated family member 2 (NCBI Entrez Gene Database, 9473)

Set type: gene perturbation
Association: gene-gene perturbation associations by differential expression of gene A following perturbation of gene B
Measurement: gene expression by RNA-seq

Increased expression (240):
NACA2, TRPM8, PAGE4, PEAR1, CER1, CDCP2, SLC25A45, SLC2A2, ABRA, CAMK2A, SCN3A, ZNF98, TMPRSS11A, TMIGD3, STMND1, TNR, THTPA, BTNL2, BTN1A1, MEIG1, KCNRG, LGALS14, LRRC24, MUCL3, CHRNB4,
S100A5, MYADML2, DNAI7, SLC8A3, HBZ, SPINK14, CAMP, C1GALT1C1L, PTGS2, GPR55, TSSK4, NDRG1, CPLX3, PLEKHG7, SELPLG, CLEC14A, CEMP1, MYO1A, PRSS41, RAX, TRPV6, GFAP, OR13C3, PLCH2, PDE7B,
C9orf152, LRRC10B, C19orf25, SMIM9, FOXR1, TKTL2, SKOR1, SIRPB2, PNMA5, CLEC5A, OR5K1, PDYN, GRIA2, CIMIP2A, ROPN1B, AVPR1A, ST6GALNAC2, PROP1, SPRY1, POM121L2, FIMP1, SMLR1, SMPX, SAG, GBP3,
ALPG, TMEM275, EPCIP, LITAFD, C8orf90, OOSP4A, CLEC20A, SEPTIN12, MEIOSIN, H2BW1, ANKRD40CL, ACKR5, ASB9, FOXC1, OR11A1, OLAH, OR1R1, OR6C2, ZBTB16, PTGDR2, CLDN2, PCDHA3, RS1, SPDYE6, ADGRG1,
BHLHA9, KLRF1, TTR, CCDC42, UGT2A1, ABCB11, OR10AG1, PGA3, SBSN, GSC, KCNT1, ZNF257, HBA2, FGG, BARHL2, MCIDAS, RSAD2, SOWAHA, MRLN, GRIN1, CSF1R, NXNL1, OR13A1, KCNA1, AQP1,
CHRM4, GH2, SLITRK6, TRADD, PCDHAC2, FZD1, ACSM1, DCT, CTRB1, CCL15, VWA3A, SEC14L3, PRDM9, HLA-DOB, KCNV1, SPEF1, FGA, MORN5, SYNGR4, HSD17B13, C11orf91, HHATL, CYP1A1, CALHM1, CRHBP,
CDH10, ALDH3B2, CD8B, GALNT15, GAD2, GOLGA8N, HOXB3, GOLGA8K, LAMB3, SRD5A2, HRG, METTL21C, LMX1A, DRC7, FGF4, STEAP4, DMRTB1, OTP, CIB3, ASCL2, CHRNB3, TMPRSS13, TPPP, TAS2R41, ANGPTL6,
TAS2R46, PRODH, ACOT12, PRRX2, ADD3, NUCB2, GRAMD1B, CDK11A, TMEM179B, SH3GL2, SMIM12, HNRNPH1, CFAP54, OR2A12, POLR2L, ZNF714, MED11, ISOC2, TMEM177, APELA, STEEP1, WIZ, SLC39A6, NME5, KCNJ10,
HAPLN2, C5AR1, TESC, GRIA4, RBP1, AMY2B, USP5, EFR3B, PRLR, CNPPD1, CTBP1, TRIB3, RBM27, TMC4, CENPL, C1QL1, H2AZ2, HRH3, SARS2, SMCO4, RAB2A, NOC2L, MICU2, CCR5AS, LRP12,
TTLL12, GM2A, FAM107B, BRIP1, PROKR1, HIPK4, TMBIM4, TMEM123, TYMP, RPS29, ADGRA2, PCYOX1L, MMP25, GUCY1A1, RBM3

Decreased expression (98):
SULT1A2 LRRC19 PIRT HID1 PDS5B CPB2 CA9 IGFBP3 RFPL3 CIITA DCAF12L2 ATOH8 NRGN AGBL4 SLC34A2 TGM7 TMEM86B PXT1 POTEF POTEJ ADIRF DCAF4L1 MUC1 LOC114841035 RIPPLY2
ZNF705A XKRX KRT80 CSP2 CAPN9 CCDC78 PEAK3 OR52N2 HTR3E SLC6A3 C11orf16 DNAJC5G MUC16 P2RY8 TBX3 LEP LRRC66 FAM167B EBF3 CDH3 SUZ12 FHIT INPP5D SIGMAR1 SOX5
TMEM131 OTUD7B TCERG1 ZDHHC4 TMEM116 TTLL7 ZNF331 FRMPD4 CNDP1 GLRX5 UGT3A1 TAF1C ANKDD1A RCC1 GBGT1 HSPA1B CACNA2D1 ATRAID H2BC7 GP6 NAT1 ZSCAN16 SPEF2 IKBKG ITGAM
CHL1 SKIL GOLGB1 CD7 QSOX1 CAMSAP1 NR2C2 RCBTB1 RASEF CR1 MXRA5 PCDHA6 ROR1 NSD1 CHGB U2AF1L4 CPAMD8 CNTN4 ZFR2 TLCD3B ERMP1 ELK4 PECR
